Set: H6PD
Organism: Homo sapiens
Source: Harmonizome dataset CM4AI KOLF21J CRISPRi Gene Perturbation Atlas
Set type: gene perturbation
Association: gene-gene perturbation associations by differential expression of gene A following perturbation of gene B
Measurement: gene expression by RNA-seq
hexose-6-phosphate dehydrogenase (glucose 1-dehydrogenase). There are 2 forms of glucose-6-phosphate dehydrogenase. G form is X-linked and H form, encoded by this gene, is autosomally linked. This H form shows activity with other hexose-6-phosphates, especially galactose-6-phosphate, whereas the G form is specific for glucose-6-phosphate. Both forms are present in most tissues, but H form is not found in red cells. [provided by RefSeq, Jul 2008] (NCBI Entrez Gene Database, 9563)

Increased expression (261):
TTC22, SERPINE3, MROH2B, BPIFC, TNFRSF18, ACTA2, C6orf58, LMNTD1, SLC47A2, STARD5, CLEC4G, CNTN6, KLHL31, GRIN2C, NFILZ, CD226, DENND6B, UPP2, SERPINB3, NTRK1, CSP2, XPNPEP2, NANOS2, ZNF285, GJA5,
MUC6, GNLY, SLC26A9, SIX2, USP26, CD5, ALB, OR11H4, RNF17, CEMP1, VTN, MS4A4E, SPOCK2, HES4, KRT25, DPPA3, DLL4, RFX6, RAB3IP, MMP20, CORO6, GPR78, ACY3, SLC22A9, RGPD4,
OR2AJ1, CYP4F12, SIRPB1, AFM, KCNJ8, SLC16A6, RSPO1, FLI1, GIMAP4, SLC9C2, AVPR2, SGCG, TZMP1, PLPP4, GIPC3, MCHR2, GPX6, CLDN16, CAPN9, PNLIPRP2, GMCL1, FOXN4, CEACAM6, KASH5, TAFA3,
FLACC1, ERLN, FAM240A, LINC02268, LOC122526780, LOC124903233, IQCN, CFAP299, TEX13C, TERB1, MPIG6B, SLC2A5, ADRB3, TLR1, SACS, CATSPER1, FCER2, LIX1, LOC124905976, ACTL8, RILP, SPDYE6, FPR1, BHLHA9, C1QTNF1,
PRR18, WDR64, ASB4, TSPAN1, CSAG3, ZNF680, GPR85, ABHD15, ALG10B, C7orf57, TACR2, NDRG1, NPAS4, OR9Q1, NGB, MYF5, ARHGAP20, GAGE10, RAD21L1, OXGR1, MAMDC4, PRSS3, NOX3, GBA3, TSPAN32,
POTEI, POTEJ, ROM1, ADGRF4, PSORS1C1, CARD6, SUN3, ALOX15B, TARBP1, PRND, FAM163A, ADAM7, MESP1, SLC4A1, CTRB1, LYPD5, GPR150, LAMB3, ETV3L, TEX29, CCDC170, NLRP14, C8G, CHRNA6, HAVCR1,
FOXE1, AGXT2, EVPLL, CHI3L2, COL17A1, KLK12, EPGN, CFAP47, CHRNA1, SCGB1A1, GPR17, MSLN, ZNF774, DKK2, A1CF, TEX35, TTC36, SPNS3, PADI3, NLRP7, FOXG1, POU5F2, SLC19A3, GRAPL, BIN2,
ASAH2, FGF17, EPN3, PON3, TM6SF1, AP2A1, CAPRIN2, HTR1E, DPH1, ANG, AP3S2, FAM133A, LEFTY2, CHMP1B, TLCD1, ZNF761, IKBKE, ZNF462, MAP3K5, POMGNT2, SLC4A9, MYH3, ACAP2, SLC25A48, POLR2L,
B4GALNT4, MDC1, ZNF10, PITPNM1, B4GAT1, LOC124904942, AGPAT3, RASA2, PDLIM1, EMB, TBC1D22A, CPSF4, GPSM1, COX10, WDR89, MOCS2, SYT10, CAMK1D, ZSWIM3, TMEM107, ADGRG5, SOWAHC, MPP1, CAPNS1, SNRPA1,
RAB5C, C2orf42, LTN1, GLUL, ITGB5, GPRIN3, C19orf53, GCNT7, PPM1H, YBX3, ZIM3, PPP1R36, DCAF7, CACNG4, GPS2, ZNF165, PSAT1, INPP5D, ABL1, TEX22, MYCBPAP, EVI5L, DCUN1D1, GUCY1A2, CCDC71,
PRCC, ZSCAN12, COPS3, ZNF397, CD164, MECP2, RNF31, GRAMD1A, HS3ST2, CEP76, ANKS6

Decreased expression (121):
SLC12A5, NACAD, BST1, SYTL3, DNAJB14, TTLL10, GABRA6, TMEM100, HPD, NPPC, NUDT18, A4GALT, SHD, NACA2, CDCP2, TRPM2, REM2, ADH6, IL17D, LSR, LIG4, VMAC, NT5E, SPATA45, VARS1,
LRRC26, TMEM179, MRPS7, H6PD, ATP6V1G2, CMKLR1, LMNTD2, MEIS2, WNT3, H2AZ1, CDH17, TEX11, TAS2R31, CRYBA4, HNF4A, LSMEM1, DGCR6, AMH, PCDH19, GPRASP2, ZNF263, SCYL1, NISCH, MRO, SMC1B,
ADGRE5, ZNF780A, MROH7, SYNE1, MTO1, SCTR, BMPER, THNSL2, RADX, ZNF517, PMAIP1, NKIRAS1, TPGS2, AASDH, ST7, LRIG1, RCN2, HYOU1, SLC2A14, UBR2, CAMK4, SLC35F6, INSIG1, OSGIN2, HIC2,
FGFR2, RHBDD3, AGMAT, KCTD1, NUDT21, FAM228B, GOLIM4, ATF5, UBE3A, NPR2, FLNC, RNF213, KCNE3, CDK9, ALPL, GMFB, SEMA4F, ARMH1, PGAP3, ATPSCKMT, ZFHX2, CNTN1, MATN1, CES2, ZNF215,
FXYD7, ZNRD2, PRR14L, SNRPD1, BTRC, FAM91A1, KCNG2, OSTC, SEC31B, TGFBI, SMOC2, COX5B, CCDC181, EIF4ENIF1, DNAJC3, KCTD15, YRDC, CENPI, SNF8, SLC19A2, ORC4
